# Ctcfl Transgenic Mouse Es GSE72178 1

Organism: Mus musculus
Source: Enrichr library RNAseq Automatic GEO Signatures Mouse
Set type: genes differentially expressed between conditions of a GEO RNA-seq study

Up-regulated or higher (250):
St6galnac4, Tspan14, Aldh1b1, Wdr41, Rnf141, Synpo2l, Zfp516, Lmx1b, Col23a1, Gm5883, Rif1, Cnga3, Mpc1, Ndufb4c, Krcc1, Gm10175, Slk, Itga9, Anln, Psg23, Ddx43, Gm28557, Akr1e1, Mettl22, Lrba,
Rpl19-ps11, Has3, Jazf1, B4galnt3, Ctnna2, Stk38, Rab1a, Nqo1, Creb3l3, Adprh, Rpsa-ps10, H3c8, Plpp1, Anxa6, mt-Atp6, Cspp1, Mvp, Septin2, Mtch2, Ccdc138, Gm29397, Pcca, Slc4a7, Hectd3, Cadm4,
Lyn, Acnat1, Cep55, Cnn3, Znf41-ps, Dbt, Cutc, Micall1, Ogt, Mroh1, Eif2b3, mt-Co2, Gm9797, Tbx2, Kcnh1, GM21958, Icam5, Dcaf6, mt-Atp8, Snai3, Gm28439, Cystm1, Aldh7a1, Ttc39b, Btbd10,
Gm28438, Gabbr1, Glod4, Acbd5, Pgc, Ttc19, Ctcfl, Cd9, Scn1b, Mtmr6, Tmem107, Rpsa-ps9, Pdha1, Gm19680, Rab29, Cenpq, Acot13, Rell1, Acadsb, H3c2, Scpep1, Rufy3, Picalm, Map3k7, Trp53i13,
mt-Nd2, Pabir2, Gstz1, Il4i1, Podxl2, Dpysl3, Myo1c, Brca1, Nipsnap2, Rbpj-ps3, Babam2, Gm20657, Cavin4, Lrrc9, mt-Co3, Cdh3, Bst2, Capns1, Gm5921, Rpl30-ps10, Cox7a2l, Hoxa1, Rec8, Nudt17, Gm7972,
Dusp4, GM28048, Rps6-ps4, Atp1b1, Mcu, Smad2, Glb1, Camkk2, Pdlim5, Gk, Lca5l, Rffl, Ctnna1, Uba3, Ccdc18, Rpl36a-ps2, Atg4b, Ogdh, Tgm1, Eaf1, Mlycd, Col20a1, Dse, Zfp1001, Tiprl,
Gm14226, Afdn, Got1l1, Rnf157, Aamdc, Sirt1, Hmbs, Gjc1, Abca2, Macroh2a1, Ppm1e, Stra8, Atg12, Gm13123, Farsb, Eml2, Pax1, Copg2, Sec23a, Piezo1, Usp11, Asns, Tnnt1, Plpp7, Nedd4l,
N4bp2, mt-Cytb, Tead1, Gm14586, 3110040N11Rik, Adcy5, Misp3, Cryzl1, Ctc1, Clca4b, Pgm3, Uckl1, 4921524J17Rik, Lcorl, Shcbp1l, Trappc2, Epb41l2, Igip, Rbm12b1, GM20671, Zeb1, mt-Nd1, Gm5620, Elmo3, Rcan3,
Dstn, Tlcd5, Gm15599, Tmt1a3, Slc25a43, Gstm4, Phka1, Prnd, Gm7589, Megf10, Zmym3, Rad54b, Gm7206, Greb1l, Rab12, Sult5a1, Sacm1l, Nid1, Cyb5r3, Pla1a, Tab3, Hif1a, Fam234a, Abca7, Tmem135,
Hsbp1, Tm9sf5, Suz12, Vat1, Rnf8, Scaper, Gm6039, Trappc9, Gcnt2, Grep1, Cmtm7, Gm14584, Arxes2, Fut9, Rpgr, Arhgap26, Cdk10, Dgka, Alkbh8, Myl3, Klf3, Ift122, Gm2810, Fyttd1, Cmtm6

Down-regulated or lower (249):
2810459M11Rik, A2m, A630001G21Rik, Abcd4, AC109138.1, Acly, Acp5, Acsm2, Adm, Adm2, Akr1b10, Akt1s1, Amer2, Arl5c, Armcx6, Asphd2, Atg9a, BC021891, Bcl11b, Bcl9, Bhlhe41, Brsk2, Ca14, Carns1, Ccdc177,
Ccdc62, Cdc42ep2, Cdh9, Cdk2ap1, Celf5, Cldn9, Clec2h, Clvs2, Cop1, Coxfa4l2, Cphx1, Cpne7, Crb2, Ctf2, Cyb5b, Cyp24a1, Cyp2e1, Ddx60, Dgat2, Dhcr24, Dmrtb1, Dnah14, Dnajb3, Dnajc28, Dnmt3b,
Dock10, Drg2, Dtx3l, Duxbl1, Eef1akmt1, Egln1, Eif4ebp3, Emilin3, Epdr1, Ephb1, Fam163b, Fam184b, Fasn, Fbxo16, Foxj1, Fyb1, Gabra4, Galk1, Gapdh, Gdf1, Gimap1, Gm10052, Gm10476, Gm10566, Gm13241,
Gm13597, Gm14406, Gm14494, Gm14542, Gm14667, Gm14681, Gm15452, Gm19087, Gm20472, Gm2308, Gm26712, Gm28453, Gm2956, Gm2974, Gm3164, Gm3695, Gm4204, Gm4518, Gm4835, Gm5069, Gm5507, Gm5537, Gm5796, Gm8113, Gm8624,
Gnaz, Gpi1, Gpr45, Grin1, Gtf3c6, H2ac13, H2ac25, Higd1a, HIST1H2AP, Igfbp2, Impdh1, Ipo4, Irgm2, Isoc1, Jph4, Kcnb1, Kcng1, Kctd17, Kif7, Klhl14, Klkb1, Kynu, Lat, Ldha, Ldoc1,
Lime1, Lpin1, Lrrc38, Lsr, Magel2, Map2k6, Mc1r, Mdfi, Med14, Med28, Mfsd2a, Mocs2, Mrpl36, Naa10, Nav1, Ndn, Ndufa5, Ndufv3, Nes, Nfkbiz, Nkapl, Npffr1, Nsg2, Ntrk3, Nxph4,
Ogfr, Or2y7, P2ry1, P4hb, Pcnx2, Pcyt2, Pde6a, Pex2, Pfkl, Pgk1, Pgm2, Phkg1, Pik3r2, Plcxd1, Plod2, Pou4f3, Pp2d1, Ppp4c, Prdm9, Prex2, Prr5, Psma7, Psmb10, Ptma, Rab19,
Rab1b, Ranbp3, Rasip1, Rbm43, Recql, Rgs11, Rnd2, Rnf187, Rora, Rorc, Rpl36-ps3, Rps27l, Sall2, Scn1a, Scn2b, Sf3b2, Sfrp4, Sh3bp2, Sigmar1, Six5, Slc11a2, Slc16a13, Slc16a3, Slc25a10, Slc39a7,
Slc5a1, Slirp, Slitrk2, Slitrk5, Smad5, Smim1, Snrpb, Sox11, Spmip4, Srsf1, St6gal2, Stox2, Taf8, Tarbp2, Tbata, Tbkbp1, Tbx4, Tbxa2r, Tdg, Thbs3, Tmem216, Tmem41a, Tnfrsf8, Tpi1, Trpm2,
Tspan5, Tub, Tunar, Tymp, Tyms, Ubqln2, Vmn1r65, Vstm2l, Wiz, Wrap53, Xaf1, Zap70, Zbp1, Zcchc18, Zfp286, Zfp608, Zfp619, Zfp653, Zfp983, Zkscan4, Zmiz1, Znrd2, Zscan21, Zscan4d

Study: GSE72178
